Captopril_NCI-H596
Homo sapiens, Harmonizome dataset Tahoe Therapeutics Tahoe 100M Perturbation Atlas

Captopril perturbation in NCI-H596 cell line (Tahoe Therapeutics)

Set type: drug perturbation
Association: gene-drug perturbation associations by differential expression of gene following drug perturbation
Measurement: gene expression by RNA-seq

Increased expression (81):
- FNDC3B (fibronectin type III domain containing 3B)
- KMT2C (lysine methyltransferase 2C)
- PDE10A (phosphodiesterase 10A)
- ELL2 (elongation factor for RNA polymerase II 2)
- TRIO (trio Rho guanine nucleotide exchange factor)
- ANKRD11 (ankyrin repeat domain 11)
- NAMPT (nicotinamide phosphoribosyltransferase)
- PDE4D (phosphodiesterase 4D)
- FMNL2 (formin like 2)
- VIM (vimentin)
- FLNB (filamin B)
- ERC2 (ELKS/RAB6-interacting/CAST family member 2)
- FAM13A (family with sequence similarity 13 member A)
- IGF2BP2 (insulin like growth factor 2 mRNA binding protein 2)
- PLOD2 (procollagen-lysine,2-oxoglutarate 5-dioxygenase 2)
- AKAP9 (A-kinase anchoring protein 9)
- RBPJ (recombination signal binding protein for immunoglobulin kappa J region)
- MYOF (myoferlin)
- ATP2B1 (ATPase plasma membrane Ca2+ transporting 1)
- GBE1 (1,4-alpha-glucan branching enzyme 1)
- P4HA1 (prolyl 4-hydroxylase subunit alpha 1)
- PTK2 (protein tyrosine kinase 2)
- P4HB (prolyl 4-hydroxylase subunit beta)
- NDRG1 (N-myc downstream regulated 1)
- NBEAL1 (neurobeachin like 1)
- ZFAND3 (zinc finger AN1-type containing 3)
- ATP13A3 (ATPase 13A3)
- RUNX1 (RUNX family transcription factor 1)
- CD55 (CD55 molecule (Cromer blood group))
- SIPA1L3 (signal induced proliferation associated 1 like 3)
- KMT2E (lysine methyltransferase 2E (inactive))
- IMMP2L (inner mitochondrial membrane peptidase subunit 2)
- LRRFIP1 (LRR binding FLII interacting protein 1)
- MED13L (mediator complex subunit 13L)
- SPAG9 (sperm associated antigen 9)
- ASAP1 (ArfGAP with SH3 domain, ankyrin repeat and PH domain 1)
- EFNA5 (ephrin A5)
- IGFBP3 (insulin like growth factor binding protein 3)
- SEC31A (SEC31 homolog A, COPII component)
- RTN4 (reticulon 4)
- MDM2 (MDM2 proto-oncogene)
- EGFR (epidermal growth factor receptor)
- NFAT5 (nuclear factor of activated T cells 5)
- PABPC1 (poly(A) binding protein cytoplasmic 1)
- RNF145 (ring finger protein 145)
- PDIA3 (protein disulfide isomerase family A member 3)
- KDM6A (lysine demethylase 6A)
- PTEN (phosphatase and tensin homolog)
- ANKRD12 (ankyrin repeat domain 12)
- PTMA (prothymosin alpha)
- BRIP1 (BRCA1 interacting DNA helicase 1)
- MMP1 (matrix metallopeptidase 1)
- MMAB (metabolism of cobalamin associated B)
- STC1 (stanniocalcin 1)
- BIRC6 (baculoviral IAP repeat containing 6)
- DLG1 (discs large MAGUK scaffold protein 1)
- ERRFI1 (ERBB receptor feedback inhibitor 1)
- GRB10 (growth factor receptor bound protein 10)
- JARID2 (jumonji and AT-rich interaction domain containing 2)
- DST (dystonin)
- ASPH (aspartate beta-hydroxylase)
- ERO1A (endoplasmic reticulum oxidoreductase 1 alpha)
- AGAP1 (ArfGAP with GTPase domain, ankyrin repeat and PH domain 1)
- RERE (arginine-glutamic acid dipeptide repeats)
- GSK3B (glycogen synthase kinase 3 beta)
- PRELID2 (PRELI domain containing 2)
- PTPRG (protein tyrosine phosphatase receptor type G)
- AKT3 (AKT serine/threonine kinase 3)
- RPL11 (ribosomal protein L11)
- LDHA (lactate dehydrogenase A)
- RPS8 (ribosomal protein S8)
- ZNF292 (zinc finger protein 292)
- RBM39 (RNA binding motif protein 39)
- PGK1 (phosphoglycerate kinase 1)
- PDLIM5 (PDZ and LIM domain 5)
- JMJD1C (jumonji domain containing 1C)
- BTAF1 (B-TFIID TATA-box binding protein associated factor 1)
- UBC (ubiquitin C)
- LOXL2 (lysyl oxidase like 2)
- HSPA5 (heat shock protein family A (Hsp70) member 5)
- SETD5 (SET domain containing 5)

Decreased expression (89):
- TPT1 (tumor protein, translationally-controlled 1)
- NKD1 (NKD inhibitor of Wnt signaling pathway 1)
- IGF2 (insulin like growth factor 2)
- HSP90AA1 (heat shock protein 90 alpha family class A member 1)
- HDLBP (high density lipoprotein binding protein)
- EXT1 (exostosin glycosyltransferase 1)
- SLC38A2 (solute carrier family 38 member 2)
- MAML2 (mastermind like transcriptional coactivator 2)
- SPTBN1 (spectrin beta, non-erythrocytic 1)
- TAS2R14 (taste 2 receptor member 14)
- TMSB10 (thymosin beta 10)
- AHNAK (AHNAK nucleoprotein)
- DCBLD2 (discoidin, CUB and LCCL domain containing 2)
- MBD5 (methyl-CpG binding domain protein 5)
- RNF213 (ring finger protein 213)
- RPL26 (ribosomal protein L26)
- GAPDH (glyceraldehyde-3-phosphate dehydrogenase)
- SLC2A3 (solute carrier family 2 member 3)
- ADAM10 (ADAM metallopeptidase domain 10)
- SYT1 (synaptotagmin 1)
- TBC1D22A (TBC1 domain family member 22A)
- SERPINE1 (serpin family E member 1)
- PARD3 (par-3 family cell polarity regulator)
- INTS6 (integrator complex subunit 6)
- ITGB1 (integrin subunit beta 1)
- PKM (pyruvate kinase M1/2)
- RIGI (RNA sensor RIG-I)
- CALR (calreticulin)
- PRKCA (protein kinase C alpha)
- GOLGB1 (golgin B1)
- ANO6 (anoctamin 6)
- LMO7 (LIM domain 7)
- MAP1B (microtubule associated protein 1B)
- ZSWIM6 (zinc finger SWIM-type containing 6)
- RBM25 (RNA binding motif protein 25)
- ARHGAP12 (Rho GTPase activating protein 12)
- CCNI (cyclin I)
- COL5A2 (collagen type V alpha 2 chain)
- FN1 (fibronectin 1)
- NABP1 (nucleic acid binding protein 1)
- ANKRD28 (ankyrin repeat domain 28)
- EGR1 (early growth response 1)
- UBE2D3 (ubiquitin conjugating enzyme E2 D3)
- CNKSR3 (CNKSR family member 3)
- B2M (beta-2-microglobulin)
- HERC4 (HECT and RLD domain containing E3 ubiquitin protein ligase 4)
- NAV1 (neuron navigator 1)
- MYO1E (myosin IE)
- RPS6 (ribosomal protein S6)
- HSP90AB1 (heat shock protein 90 alpha family class B member 1)
- SLC38A1 (solute carrier family 38 member 1)
- SGIP1 (SH3GL interacting endocytic adaptor 1)
- USP34 (ubiquitin specific peptidase 34)
- ZBTB20 (zinc finger and BTB domain containing 20)
- CAMKMT (calmodulin-lysine N-methyltransferase)
- MT2A (metallothionein 2A)
- HSP90B1 (heat shock protein 90 beta family member 1)
- RABGAP1L (RAB GTPase activating protein 1 like)
- YAP1 (Yes1 associated transcriptional regulator)
- OSMR (oncostatin M receptor)
- SEMA3A (semaphorin 3A)
- MYCBP2 (MYC binding protein 2)
- NAV2 (neuron navigator 2)
- TOR1AIP2 (torsin 1A interacting protein 2)
- ITPR2 (inositol 1,4,5-trisphosphate receptor type 2)
- CARD16 (caspase recruitment domain family member 16)
- GPC6 (glypican 6)
- FOXP1 (forkhead box P1)
- PRRC2C (proline rich coiled-coil 2C)
- NF1 (neurofibromin 1)
- HLA-B (major histocompatibility complex, class I, B)
- DSCAM (DS cell adhesion molecule)
- ROBO2 (roundabout guidance receptor 2)
- TXNRD1 (thioredoxin reductase 1)
- ANXA2 (annexin A2)
- SBF2 (SET binding factor 2)
- HMGA2 (high mobility group AT-hook 2)
- HIVEP2 (HIVEP zinc finger 2)
- CMIP (c-Maf inducing protein)
- EIF4G3 (eukaryotic translation initiation factor 4 gamma 3)
- HNRNPC (heterogeneous nuclear ribonucleoprotein C)
- GOLGA4 (golgin A4)
- NAP1L1 (nucleosome assembly protein 1 like 1)
- MAP4 (microtubule associated protein 4)
- S100A9 (S100 calcium binding protein A9)
- PTPRM (protein tyrosine phosphatase receptor type M)
- AKAP12 (A-kinase anchoring protein 12)
- FNIP1 (folliculin interacting protein 1)
- FTH1 (ferritin heavy chain 1)
